# Stella Excessive Novo Oogenesis GSE78149 1

Organism: Mus musculus
Source: Enrichr library RNAseq Automatic GEO Signatures Mouse
Set type: genes differentially expressed between conditions of a GEO RNA-seq study

Up-regulated or higher (250):
9530068E07Rik, Acap2, Acbd3, Adam9, Afap1l2, Akt1, Amfr, Ankra2, Ankrd26, Ap1ar, Arap2, Arid4a, Atad5, Atl2, Atp13a3, Atxn2, Atxn2l, AU022751, Baz1b, Baz2a, BC021891, Bmp2k, Brd1, Brd4, Brd7,
Btbd10, C2cd3, Carmil1, Ccdc69, Ccna2, Ccnb1-ps, Cdc37l1, Cdca4, Cdh1, Cecr2, Cep85l, Cog3, Cpne1, Crispld2, Ctnna1, Ctnnd1, Cttnbp2, Daam1, Dcaf12, Dcaf5, Dcp1a, Ddit4, Ddx60, Defa29, Dmxl1,
Dock7, Dot1l, Dusp1, Dusp23, Dusp7, Edar, Efna1, Eif2ak4, Emsy, Epb41l2, Erlin1, Espl1, Esyt2, Evi5, Fam168a, Fbxo43, Fchsd2, Flcn, Foxb2, Foxn2, Fpgs, Fyco1, Gm12895, Gm12896, Gm14886,
Gm15304, GM15662, GM17420, Gm18765, Gm44487, Gm527, Gm7993, Gnai1, Golga5, Gpatch1, Gpd2, Gpm6a, Grip2, Gtf2a1, H2-T22, Hectd2, Herc2, Herpud2, Hsf1, Ibtk, Ice1, Il1rap, Ing3, Ino80d, Ipo8,
Iqgap2, Itga4, Itga6, Kdm6a, Khsrp, Kmt2d, Kmt5a, Krt71, Ldlrad3, Llgl2, Lpcat2, Lrp6, Lsm14a, Map2k1, Mapk6, Mcm2, Mcm4, Mcmbp, Med15, Midn, mt-Atp8, Mt1, Mtbp, Mtrnr2l7, Myh15,
Myt1, Nckap5, Ncoa6, Ncor1, Nhsl1, Nol4l, Nptn, Obi1, Otud4, Pak4, Papss1, Pard6b, Paxip1, Pde8a, Phf13, Pim1, Plat, Plekha1, Plekha5, Plekha8, Plxdc2, Pnn, Pom121, Ppfia1, Ppp1r15a,
Pptc7, Prkar2a, Prlr, Prpf38b, Pxk, Rad21, Raf1, Rasa2, Rasa3, Raver1, Rbl2, Rbm26, Rcor1, Pan2, Rell1, Reps1, Rev1, Ric1, Rnf111, Snurf, Rnps1-ps, RP23-323L3.7, RP23-402O17.1, Rtf1, Ryk,
Sbf2, Sclt1, Sema3e, Sft2d1, Sinhcaf, Siral2, Slc16a12, Slc23a2, Slc35a5, Slc45a3, Slc5a12, Slc60a1, Slc6a6, Slc9d1, Slmap, Smad1, Smc3, Smim11, Smn1, Sms, Socs6, Socs7, Spart, Speer1i, Sptbn1,
Srgn, Ss18, Stbd1, Suco, Sun1, Suz12, Taf4, Tcl1b2, Tcof1, Tent4a, Tfdp1, Tgds, Thumpd1, Tiam1, Tiam2, Tiparp, Tm9sf2, Tmem87b, Tmtc3, Tnks, Traf7, Trim11, Trim59, Trp53bp1, Tshz1,
Tspan5, Tspyl4, Ttc8, Tut7, Ube4b, Ubfd1, Ubp1, Ubqln1, Upf1, Urb1, Usp19, Wapl, Wdr47, Whamm, Yap1, Yipf4, Ythdc1, Zbtb20, Zc3h3, Zcchc8, Zfp106, Zfp46, Zfp513, Zfp664, Zfp955b

Down-regulated or lower (250):
4930562C15Rik, AC125149.3, Acaca, Acer3, Acot13, Aimp2, Akr1a1, Aldoa, Amn1, Arg2, Atp5f1e, Atp5mc1, Atp5me, Atp5mf, Atp5pd, Atp5pf, Atp5po, Atp6v0c, Atp6v1e1, Aurkaip1, Aven, BC026585, Bloc1s1, Bola2, Bud31,
Ccdc124, Cdk1, Cenpm, Chchd2, Chmp2a, Cimip1, Ckb, Coa7, Cope, Cops6, Cox17, Cox4i1, Cox5a, Cox7c, Cpsf4l, Cst3, Cyb5a, D8Ertd738e, Dgcr6, Dppa5a, Drap1, Dynll1, Dynlrb1, Edf1, Eef1a1,
Eef1d, Eif1ax, Eif3g, Eif3h, Eif3m, Elof1, Elp6, Emg1, Erhrt-ps, Exosc5, Fam162a, Fbxw26, Fcf1, Fstl1, G6pdx, Gemin7, Gins2, Gins4, Glrx5, Gm12168, Gm12918, Gm13167, Gm14388, Gm14443, Gm15427,
Gm15500, Gm15542, Gm21244, Gm6264, Gm6863, Gm8741, Gm8797, Gm9791, Gm9794, Gng3, Gpx4, Gsta4, Gstt2, Gtsf1, Hddc3, Hes6, Hexd, Hint1, Intu, Kdm5d, Kyat3, Lamtor4, Lancl1, Lrrc59, Lsm10,
Mcoln1, Mdh2, Mif, Mocos, Mrpl12, Mrpl14, Mrpl19, Mrpl28, Mrpl38, Mrpl4, Mrpl55, Mrpl58, Mrps17, Mrps18a, Mrps18c, Mrps21, Mrps22, Mrps24, Mrps7, Mrto4, Naa38, Naxe, Ndufa11, Ndufa2, Ndufa7,
Ndufa8, Ndufa9, Ndufaf3, Ndufb11, Ndufb4c, Ndufb5, Ndufb7, Ndufs3, Ndufs7, Ndufs8, Ndufv1, Ndufv2, Nhp2, Ninj2, Nol12, Nubp2, Nudt9, Or1ab2, Orai1, Oser1, Otub1, Pak2, Park7, Patl2, Pde5a,
Pdrg1, Pfdn6, Rpa2, Polr1h, Polr2e, Polr2i, Polr2k, Pop5, Ppil3, Prom1, Psma3, Psmb1, Psmb4, Psmb7, Psmc3ip, Ptpn18, Rnasek, Rnaset2b, Rpl14, Rpl14-ps1, Rpl18, Rpl18a, Rpl19, Rpl21, Rpl23a,
Rpl24, Rpl26, Rpl27, Rpl28-ps1, Rpl29, Rpl30, Rpl35, Rpl35rt, Rpl36, Rpl36al, Rpl39, Rpl6, Rpl7, Rpl7a, Rplp0, Rpp21, Rps10, Rps11, Rps13, Rps14, Rps17, Rps18, Rps19, Rps27a, Rps29,
Rps4x, Rps5, Rps6, Rps9, Sar1b, Sdhb, Selenow, Setd4, Aig1, Sgf29, Sh3bgrl3, Sil1, Sipa1, Smim20, Snrpd2, Xdh, Sp140, Sp140l2, Spc24, Speer5-ps1, Srp54a, Srrd, Stx5a, Supt4a, Surf1,
Thap7, Timm13, Timm17a, Tlcd2, Tmem245, Tomm22, Trim71, Tuba1b, Tubb4b, Tyms, U2af1l4, Ubb, Ubb-ps, Uba52, Uqcrq, Use1, Vamp8, Vwf, Wdr18, Yif1a, Zfand2b, Zkscan3, Znrd2, Zp2, Zp3

Study: GSE78149
